Organism: Rattus norvegicus
Source: Enrichr library DrugMatrix
Set type: genes differentially expressed in rat or human cells and tissues after a compound
Resource: https://ntp.niehs.nih.gov/drugmatrix/

Up-regulated or higher (274):
Fmo1, Atp6v1c1, Zfand6, Ndufb11, Mrps35, Farsb, Mrpl17, Cisd1, Slc25a33, Igfbp2, Pdcd6, Mrps33, F5, Cib2, Asgr2, Mdh2, Paox, Dram2, Gys2, Hsd17b2, Selenop, Enpp2, Tpt1, Pbld1, Gdf15,
Pccb, Mrpl15, Eapp, Cxcl1, Fh, Atp5mf, Hspa8, Rack1, Sdc2, Dnajb9, Gemin6, Fmo5, Prdx1, Pxmp4, Mat1a, Rps15, Ugdh, C2, Psma2, Cltc, Klhl24, Tp53i13, Lamtor2, Btf3, Apoa2,
Mcee, Eif4a1, Arg1, Tmem14c, Rps5, Ccs, Erlin1, Babam2, Spp2, Proc, Slc37a4, Tmem205, Cyp2e1, Polg2, Ttc1, Decr1, Glyatl2, Anapc11, Pfkfb1, Rpsa, Tm4sf4, Gch1, RGD1561181, Dsp, Polr2i,
Gsr, Naxd, Ndufa5, Degs1, Mrps25, Jade1, Rnd2, Ehhadh, Aldh6a1, Stat3, Eif3g, Pfdn5, Atp6v1h, Hacl1, Acox1, Map2k5, Nipsnap1, Adora3, Jagn1, Ndufb5, Baat, Herpud1, C5l1, Pigr, Tmem126a,
Eef1b2, Vdac3, Sfr1, Sds, Rps6, Bola1, Cnppd1, Rps17, Mbl1, Inmt, Hprt1, Mrpl41, Vnn1, Ung, Hp, Hadhb, Mgst1, Fcgrt, Pigu, C1qc, Hoga1, Psmb7, Mtss1, Serpina7, Mrpl16,
Selenof, Serpina10, Slc40a1, Rpl39, Smpdl3a, Sh2d1a, Rnase4, Nsa2, Ctsh, Hsd3b7, Cox7a2l, Ugt2b15, Cdo1, Retreg1, Selenoh, Cstb, Azgp1, Gsta2, Gnpnat1, Mrpl43, Atp5f1a, Chmp5, Dpyd, Cpt1a, Atp6v1f,
Acox2, Rpl12, Lamp1, Hadh, Nlgn2, Ube2g2, Pold4, Zc3h15-ps3, Adh4, C4bpb, Minpp1, Rbbp7, Uxt, Sdhd, Tbca, Hexa, Rbis, Eif2s1, Sult1e1, Dnaja2, Rps11, Pnpla2, Ivns1abp, Cela1, Cyp3a18,
Fcna, Rdh16, Rcl1, Asgr1, Nedd8, Lmbrd1, Grpel1, Atp6v0b, Sqor, Ephx1, Glul, Fads2, Pfdn1, Rpl32, Uqcrh, Isca2, Pck1, Psma6, UGT1A6, Nifk, Cdk9, Eif2s2, Rraga, Apoc1, Npm1,
Rps20, Ppcs, Sephs2, Tmt1a, Cyp2a2, Rps8, Nr1i2, Ibsp, Rps10, Wdr12, Cks1b, Cldn3, Uqcrc2, Emc3, Timm10, Rpl23, Apoa1, Unc5a, Cfi, Tmem256, Ahcy, Abhd14b, Akr1c14, Hsbp1, Ndufb8,
Itih4, Scaf11, Spn, Rpl35a, Rida, Cyb5a, Fzd5, Hdip1, Acsl4, Msrb1, Acat1, Bsg, Ttn, Vps29, Ctsl, Rpl10a, Smad5, Sar1b, Nos2, Bri3, Rbp1, Cmbl, Alb, Jtb, Psmb4,
Gchfr, Atp5pb, Mpc1, Mat2b, Usp18, Plac8, Dpys, Klkb1, Cops9, Rab5if, Nubp1, Cyp3a23-3a1, Rab11a, Rpl10, Calm2, Cyp17a1, Nupr1, Ang, Csad, Fuca1, Pc, Arpc1a, Plpbp, Yipf1

Down-regulated or lower (326):
Tram1, Ppdpf, Pecr, Sult2a1, Arap1, Vtn, Xylb, Gckr, Pgap6, Wbp1l, Napa, Shmt2, Cyp2f4, Msmo1, Plaat3, Nfe2l2, Pklr, Guk1, Insig2, Adipor2, Mrps5, Pmvk, Selenow, Mtarc1, Asic3,
Phb2, Orm1, Cox5a, Inhbe, Popdc2, Fads1, Rarres2, Stbd1, Ccdc126, Slco2b1, Wsb2, Dnpep, Ncl-ps1, Slc22a18, Pnp, Rai14, LOC100125365, Cd74, Hpn, Ebp, Alas2, Tollip, Hnrnpm, Furin, Serpina3c,
Rnf26, Adi1, Oaf, Snw1, Fasn, Cyp2c6, Rnf10, Pitpnb, Hhex, Mtarc2, Mvd, Rnf8, Kynu, Pttg1ip, RT1-Da, Copz1, Ei24, Abtb2, Me1, Tcea3, Stt3b, Txnip, Kdelr2, Wbp2, Helz2,
Serping1, Suclg1, Prph, Tmem53, Cavin3, Csrp1, Psma5, Bckdhb, Ca3, Hal, Enpep, Sigmar1, Ubqln1, Vps51, Cdc50a, Hbs1l, Lsr, Adh1c, Cp, Ctdsp1, Secisbp2l, Cxcl12, Fth1, Acss2, LOC302085,
Abcc6, Idi1, Fabp1, Cd302, Eef2, Ppa1, Cyp51, Sumo3, Sub1, Sc5d, Dpp4, Ccdc47, Hsd17b6, Arl2bp, P4hb, LOC120101643, Arhgef19, Tsku, Ivd, Acp2, Rbm25l1, Aadac, Gjb1, Tgm2, Map4k3,
Ppp1r3c, Apcs, Nr1h4, Ier2, Ghdc, Stac3, Swi5, Psmb3, Abcc2, Khk, Lypla2, Zfp36l1, Ube2f, Pkdcc, Tln2, Tmed9, Tmem150a, Cmtr1, Adtrp, Stard10, Rpl6, St3gal6, Pdia3, Aox1, Gc,
Sod1, Gck, Glod5, Rcbtb2, Hao2, G6pc1, Dab2ip, Tubb4b, Pacc1, Sdhb, Cyp1a2, Ssx2ip, S100b, Kcna2, Enpp3, Hspe1, Srd5a1, Gk, Notch2, R3hdm2, Ethe1, Ldha, Ctsc, Lman1, Psmg1,
Osgin1, Septin9, Plpp3, Pabir1, Tmed7, Aldh3a2, Taldo1, Carhsp1, Cyp2c22, Sod2, Gucy1b2, Prlr, Fah, Alcam, Nptxr, Psmd4, Nrep, Canx, Ndufa3, Smpd1, Rrp7a, Sft2d2, Myd88, Cyp2c11, Plau,
Pmpca, Kank1, Sult1a1, Fbp1, Psme1, Tacr1, Pdia4, Ankrd13c, Cth, Mgat3, Ddc, Hmgcs1, Ip6k1, Dgat2, Rnf130, Akr1a1, Timm13, Tmem97, Crem, Amfr, Slc27a2, CES5, Rab38, Itih3, Apoa5,
Gstt3, Plg, Prodh2, Vkorc1, Fahd2a, Shfl, Tmpo, Rpl18, Mvk, Mien1, Acads, Fdft1, Eif5, Mpnd, Lcn2, Atp5mc3, Mxd4, Atp5mc2, Hspa5, Apoe, Aifm1, Rbm8a, Acadvl, Mgat4b, Cd14,
Papss2, Lhpp, Comt, Fbxw5, Dlc1, Tcp1, Pnrc1, Cdh1, Ldhal1, Scp2, Mrfap1, Tent2, Dmgdh, Lcat, Sert1, Pah, Nit1, Clu, Mrps16, Prelid1, Nsdhl, Acsl1, Acly, Serpind1, LOC685548,
Tsc22d1, Xpo7, Slc19a2, Cebpa, Cyp4f6, Ppp2r1b, Chka, Tnfsf12, Sparc, Diaph1, Fabp7, Phlda3, Fbxo9, Nfib, Hrg, Alad, Gstm1, Acsl3, Pgrmc2, Vegfa, Acadm, Serpina3n, C3, Aif1, Mif,
Gamt, Psmd2, Haao, G0s2, Inpp5b, Bmal1, Tst, RGD1564906, Rps19, Trim28, Myh9, Tnfrsf9, Ndufb10, Avpr1a, Pcca, Akr1d1, Agpat2, RGD1565157, Pgk1, Gbe1, Pemt, Clpx, Echs1, Znrf1, Txn1,
Dnaaf9

Set: Lead(IV) Acetate-200 mg/kg in Saline-Rat-Liver-3d
